Organism: Homo sapiens
Source: Harmonizome dataset CM4AI KOLF21J CRISPRi Gene Perturbation Atlas
Set type: gene perturbation
Association: gene-gene perturbation associations by differential expression of gene A following perturbation of gene B
Measurement: gene expression by RNA-seq

Increased expression (229):
ABCA6 OR2AT4 SLAMF1 EXTL1 ABCA13 MROH5 ENTPD8 KLK13 TBX1 SEMG1 ERVFRD-1 KLRK1 CNDP1 CYSRT1 SLC37A2 DNAH8 TNS2 TDRD9 GREM1 CSTL1 ABCB1 KRT81 LRRC24 BTG4 FCRLB
NOTCH2NLB CCDC197 CCL5 UCP1 HBA1 IFNA5 TMEM270 KCNJ1 TNFSF15 PNMA5 LRRC73 CSRP3 HTR6 ZNF503 CHRND ENTHD1 GSTT4 DNASE1L2 BATF MYCT1 MYOM2 LVRN C2orf78 DIO3 LOC124903233
SETSIP SPINK14 NEUROG2 TTLL2 CPB1 SPNS2 SPAAR LY6L MUCL3 STRA8 TCAF2 LRRC10B IL18R1 SLCO1B3 ACR SPATA22 STING1 GATA3 LRRN4CL ACE2 ROPN1 CBLIF PLEK2 TREX2 BGN
DUSP8 HBG2 DNAAF1 ST6GALNAC1 CALHM5 C1QTNF9B TMPRSS6 CYLC1 IL1RN WIPF2 CFAP141 PSAPL1 DAO AMBP CFAP206 ITK NKX2-4 PVRIG UROC1 CCDC190 TACR2 SPDYC TBX3 APOBEC1 CLXN
MIP CACNA1S CXCL16 MGAT4D EOMES AQP8 OTC CEBPE CTLA4 ERICH3 CNTF CXCR6 C17orf107 IL12B TOPAZ1 MC5R ADIRF NUTM2B SP100 SLITRK6 SLITRK1 SMIM23 ERICH6B ANKRD20A1 CLEC18B
FAM151A GJB6 NAT2 HMGB4 FLRT3 PRTN3 SI ANKRD53 ITGB3 FGR PTPN20 CHRNA1 ASTL C20orf144 EGR2 VTCN1 LRRC74A TTC36 VPREB3 NLRP9 SERPINC1 RP1 PLA2G1B TRAF3IP3 TAS2R43
PPP1R3G HEPN1 AREG IFNK TGM7 TMPRSS15 EMCN GCM2 SMCO1 FAM81B SYTL4 TWIST1 ALLC OR5A1 FAM209B CDH26 PRKAG2 CBX1 SLC16A6 SIRT1 ATG2B MARS1 RASL11A GADL1 TEX46
THSD1 ZNHIT2 SDCCAG8 SEMA3F ATP6V0B HENMT1 RAB27A ZNF525 NR6A1 MAP3K4-AS1 TMF1 NEIL1 PLCG1 PGP ISCA1 NOL4L BANK1 CAPRIN1 FAXDC2 SATL1 RLBP1 APOB NUP160 ZBED4 ARMCX5-GPRASP2
TMEM134 YIPF2 MAN2B1 TMEM170B SMAD3 STPG4 ZNF404 RAG2 PCNX4 DHRS12 MTHFS ALDH7A1 IMPACT ZDHHC2 CNTROB KIF3A FBXL13 NOB1 CHRAC1 EIF5AL1 DCUN1D4 FLII CTNNAL1 ARID5B NPAT
LETM2 NBPF12 ATAD2B VPS26A

Decreased expression (127):
- RRH (retinal pigment epithelium-derived rhodopsin homolog)
- KRT222 (keratin 222)
- DMBX1 (diencephalon/mesencephalon homeobox 1)
- DDX60L (DExD/H-box 60 like)
- SPATA2L (spermatogenesis associated 2 like)
- WNT3A (Wnt family member 3A)
- TRPV6 (transient receptor potential cation channel subfamily V member 6)
- HAS1 (hyaluronan synthase 1)
- CIITA (class II major histocompatibility complex transactivator)
- POU3F2 (POU class 3 homeobox 2)
- CCNB3 (cyclin B3)
- P2RY2 (purinergic receptor P2Y2)
- VWC2L (von Willebrand factor C domain containing 2 like)
- GNAT2 (G protein subunit alpha transducin 2)
- RGPD4 (RANBP2 like and GRIP domain containing 4)
- SGCG (sarcoglycan gamma)
- NWD2 (NACHT and WD repeat domain containing 2)
- BRICD5 (BRICHOS domain containing 5)
- SOX6 (SRY-box transcription factor 6)
- EFCAB12 (EF-hand calcium binding domain 12)
- LRRC8C-DT (LRRC8C divergent transcript)
- SPATS1 (spermatogenesis associated serine rich 1)
- CBX8 (chromobox 8)
- SDS (serine dehydratase)
- GPR149 (G protein-coupled receptor 149)
- PDZRN4 (PDZ domain containing ring finger 4)
- SNX13 (sorting nexin 13)
- KANK3 (KN motif and ankyrin repeat domains 3)
- EDARADD (EDAR associated via death domain)
- FAM114A2 (family with sequence similarity 114 member A2)
- OTX2 (orthodenticle homeobox 2)
- HDHD3 (haloacid dehalogenase like hydrolase domain containing 3)
- CNTN4 (contactin 4)
- TONSL (tonsoku like, DNA repair protein)
- VEPH1 (ventricular zone expressed PH domain containing 1)
- ARL4C (ARF like GTPase 4C)
- RHOT2 (ras homolog family member T2)
- EIF4A3 (eukaryotic translation initiation factor 4A3)
- STON2 (stonin 2)
- CACNG2 (calcium voltage-gated channel auxiliary subunit gamma 2)
- DDX10 (DEAD-box helicase 10)
- MMP23B (matrix metallopeptidase 23B)
- GRAMD1B (GRAM domain containing 1B)
- BHMT (betaine--homocysteine S-methyltransferase)
- GDPD3 (glycerophosphodiester phosphodiesterase domain containing 3)
- MSR1 (macrophage scavenger receptor 1)
- SOWAHD (sosondowah ankyrin repeat domain family member D)
- C2CD4D (C2 calcium dependent domain containing 4D)
- CDK14 (cyclin dependent kinase 14)
- DCP1A (decapping mRNA 1A)
- MTMR2 (myotubularin related protein 2)
- NUDT8 (nudix hydrolase 8)
- SLC1A1 (solute carrier family 1 member 1)
- ZNF473 (zinc finger protein 473)
- INPP5K (inositol polyphosphate-5-phosphatase K)
- PAK3 (p21 (RAC1) activated kinase 3)
- ITM2B (integral membrane protein 2B)
- SCAF11 (SR-related CTD associated factor 11)
- C19orf73 (chromosome 19 open reading frame 73)
- SLC41A3 (solute carrier family 41 member 3)
- CIT (citron rho-interacting serine/threonine kinase)
- TNRC6B (trinucleotide repeat containing adaptor 6B)
- PFAS (phosphoribosylformylglycinamidine synthase)
- MAGOH (mago homolog, exon junction complex subunit)
- ALDH9A1 (aldehyde dehydrogenase 9 family member A1)
- MAPK15 (mitogen-activated protein kinase 15)
- LINC02560 (long independently transcribed non-coding RNA 2560)
- PCDHA9 (protocadherin alpha 9)
- ACSS1 (acyl-CoA synthetase short chain family member 1)
- JOSD2 (Josephin domain containing 2)
- RFX2 (regulatory factor X2)
- PALM3 (paralemmin 3)
- EMX1 (empty spiracles homeobox 1)
- DHRSX (dehydrogenase/reductase X-linked)
- CFAP73 (cilia and flagella associated protein 73)
- KREMEN2 (kringle containing transmembrane protein 2)
- TSHR (thyroid stimulating hormone receptor)
- ZNF433 (zinc finger protein 433)
- PIGC (phosphatidylinositol glycan anchor biosynthesis class C)
- GPR37 (G protein-coupled receptor 37)
- NBR1 (NBR1 autophagy cargo receptor)
- ALDH1L1 (aldehyde dehydrogenase 1 family member L1)
- VSTM2B (V-set and transmembrane domain containing 2B)
- ZBTB16 (zinc finger and BTB domain containing 16)
- C11orf71 (chromosome 11 open reading frame 71)
- HARS1 (histidyl-tRNA synthetase 1)
- MOCOS (molybdenum cofactor sulfurase)
- DENND1C (DENN domain containing 1C)
- CLMB (calcimembrin)
- SAXO4 (stabilizer of axonemal microtubules 4)
- APOH (apolipoprotein H)
- PCDHGC3 (protocadherin gamma subfamily C, 3)
- ZC3H11A (zinc finger CCCH-type containing 11A)
- SLC38A6 (solute carrier family 38 member 6)
- NDUFB11 (NADH:ubiquinone oxidoreductase subunit B11)
- XPO1 (exportin 1)
- UBE2S (ubiquitin conjugating enzyme E2 S)
- MOCS2 (molybdenum cofactor synthesis 2)
- STON1 (stonin 1)
- TMEM14B (transmembrane protein 14B)
- ATP5F1A (ATP synthase F1 subunit alpha)
- CYFIP2 (cytoplasmic FMR1 interacting protein 2)
- SNX25 (sorting nexin 25)
- LY6E (lymphocyte antigen 6 family member E)
- RPS6KA4 (ribosomal protein S6 kinase A4)
- TMEM205 (transmembrane protein 205)
- SCG3 (secretogranin III)
- SPON1 (spondin 1)
- PPFIA1 (PPFI scaffold protein A1)
- EFR3B (EFR3 homolog B)
- RSPO4 (R-spondin 4)
- LIN37 (lin-37 DREAM MuvB core complex component)
- CHD9NB (CHD9 neighbor)
- DCXR (dicarbonyl and L-xylulose reductase)
- XIRP2 (xin actin binding repeat containing 2)
- MGAT1 (alpha-1,3-mannosyl-glycoprotein 2-beta-N-acetylglucosaminyltransferase)
- PANK2 (pantothenate kinase 2)
- ZBTB46 (zinc finger and BTB domain containing 46)
- PLAG1 (PLAG1 zinc finger)
- VPS37A (VPS37A subunit of ESCRT-I)
- AIRIM (AFG2 interacting ribosome maturation factor)
- VWCE (von Willebrand factor C and EGF domains)
- RPRD2 (regulation of nuclear pre-mRNA domain containing 2)
- DYNC2LI1 (dynein cytoplasmic 2 light intermediate chain 1)
- INTS14 (integrator complex subunit 14)
- SEPHS1 (selenophosphate synthetase 1)
- CDC42EP4 (CDC42 effector protein 4)

Set: MYO1C
myosin IC. This gene encodes a member of the unconventional myosin protein family, which are actin-based molecular motors. The protein is found in the cytoplasm, and one isoform with a unique N-terminus is also found in the nucleus. The nuclear isoform associates with RNA polymerase I and II and functions in transcription initiation. The mouse ortholog of this protein also functions in intracellular vesicle transport to the plasma membrane. Multiple transcript variants encoding different isoforms have been found for this gene. The related gene myosin IE has been referred to as myosin IC in the literature, but it is a distinct locus on chromosome 19. [provided by RefSeq, Jul 2008] (NCBI Entrez Gene Database, 4641)
